Gene set: GSE255680_1_v_3_igf2_mouse
Species: Mus musculus (genes given as human orthologs)
Database: Harmonizome dataset RummaGEO Gene Perturbation Signatures
Description: pm cells wt vsv cell line wildtype infection vs raw264.7 cells igf2bp3 ko vsv cell line knockout infection (RummaGEO, )
Study: GSE255680
Link: https://rummageo.com/term-search?q=GSE255680
Set type: gene perturbation
Association: gene-gene perturbation associations by differential expression of genes across RNA-seq samples from NCBI GEO
Measurement: gene expression by RNA-seq

Increased expression (484):
TUBB4B SLC39A14 SART3 ALKBH5 ZBTB12 CEP104 NUP153 PRPS1 CKAP2L KAT14 DAP3 SH3BGRL2 KDM3B ATRN BYSL NPM3 LIG1 SLC19A1 YWHAG NUDCD1 OGFOD1 SUMO3 CLGN TPX2 DVL1
CDCA4 KIF22 PSAT1 PAXIP1 ETV5 GATB TOMM5 CS DDX20 AURKA SP1 PRPF19 TAF5 DAB2 KIF20A NCAPD2 RRP1B PHF8 CDC23 METTL1 G3BP1 ZNF146 ZC3H14 TARS2 ZMYND19
SUV39H1 HS6ST1 ARHGEF7 CCNB1 MINDY3 ZNF706 STIP1 AQR RNPS1 SLC25A38 NUP37 SMG7 ACAA1 POLE3 YY1 CEP83 ALKBH8 PTCD3 H1-0 MACIR ORC6 SHFL PKM CPSF6 TCP1
MRPS2 TNPO1 TMEM97 AK4 RFX7 FH FKBP5 STXBP1 CDV3 SNX9 MTNR1B CASP2 AEBP2 ATXN1L CDC25A ERG28 CCDC22 CNNM1 WDR76 PCBP2 FNBP1 RYK CACNG8 CDR2 EMILIN2
PCDH7 ALDH18A1 PHF5A SMPDL3B TMEM74 CADM1 TBCCD1 NCF1 SEPHS2 TUBA1B TMEM38B CLASP1 FANCD2 TOPBP1 CROCC MBD3 CDK4 CSTF2 MCM6 MDC1 PXDN SRRT INCENP DZIP3 TMEM181
ACAT1 INTS7 MRE11 GARS1 PSMD5 CRLF3 CDKN3 ATP2B4 DSN1 GINS1 CPOX NCOR1 NDRG1 BRCA2 USF3 SRGAP3 SINHCAF LSG1 RBM28 DIPK2A FOXRED2 GSTCD MRM3 ACAD9 RNF145
METTL4 TUBG1 NSD2 CDC14B NCAPG ELAVL1 MRPS18B PREB GPT2 ZDHHC21 NSUN2 DESI1 NUP205 CYB5B MAZ WDR77 BID PRDX3 C3orf70 SAP30 XPO7 RRM1 CNBP STRAP SLF1
MRPS5 NAP1L4 CTPS1 XRCC5 PRPF18 FLT1 KRR1 GPR179 ECPAS BCAT1 KNSTRN MTX2 UCHL5 AP1S3 FDPS SENP3 CEP68 BOP1 HACD2 ADAMTS10 ATP5MC3 OLFM1 EIF1AD CAPN15 ZBED4
SPC25 MYBL2 XPOT PIGA TENT5B ABCB1 RASGRP4 UBE3C EED BCAS2 ALYREF MTPAP MIDEAS TFDP1 PCYT2 LBR MGAT2 RRP12 SGSM3 SETDB1 QSER1 IRAG2 TUBE1 PIP4K2B AMOTL1
TARS1 CGAS SLC25A5 PPP1R26 RAD1 ZNF106 DESI2 RFC4 HK2 CEP164 HK1 WDR5 DCLRE1B ASPM DDX39A AGPAT5 RPN1 NFATC2 NGRN HJURP RBL1 PPHLN1 ASNS EIF4G1 MSH2
DDX21 CTIF ARHGEF40 XTBD1 PALS2 PPP5C IMPDH2 MDN1 FEN1 BZW2 TWNK URB2 RBM26 PRKACB ATIC PRKCA SMARCA2 LRPPRC MYO1D NCBP2 TULP4 STK10 CSE1L NSUN4 GID8
CEP192 NOPCHAP1 NUDC IPO9 STMN1 PHB1 CBX5 ASXL1 ARAP3 PRMT6 SLC39A6 INTS11 EEF2KMT GOLIM4 LMNB1 CENPF UBE2C HEATR3 VKORC1L1 CDK6 RFC5 ARRB1 CCND1 RANGAP1 CENPA
CORT RGS19 TXLNA CHCHD4 RPS6KB1 SMARCB1 XBP1 NDC80 NAF1 YLPM1 SLC1A5 RPA2 ABCF2 FBXO5 HEXIM1 SETX POGK ETS2 POLDIP2 RALB SEC61A1 NF2 TFAP4 TRIM59 RAD21
RRM2 ORC2 MCM3 TK1 YARS2 FGD3 NUP155 SSH2 EIF3B EBNA1BP2 HDLBP STK11 DNAJC22 RNF183 GTF2I TNFAIP1 ANKRD28 SNRPC PSMC1 NOL9 ARHGEF6 NMT2 FUBP3 PARVG AFDN
UTP20 EEIG2 NAA16 NAT10 KANSL2 BCL9 MCM2 MCM4 TRIM27 SUPT16H NXPE3 SMYD5 JMJD6 TSHZ3 CLCN3 DDX17 PGAM5 KDM2A FKBP4 NOLC1 POLH ATAD5 APBB3 SNRNP70 DNMT1
RAB31 DHCR24 CASK PDHB BRAF CISD2 SKA2 CRELD2 CTNND1 EXOSC3 GALNT7 TTF2 SIT1 ARRB2 SLC25A4 SLC38A2 CARM1 TES PTPN9 HMGA2 SIKE1 POLA2 CD72 MTHFD1L ERP29
DOK2 POLR3D PLK1 TTPAL HDGF SPATA13 ARSB CENPE BUB1B BRD3 NOL6 BMS1 PBRM1 NFATC3 ATP8B2 IFI44L DBF4 ST3GAL5 KPNA6 SLC7A1 OTUD6B MRPL49 EIF4H TMEM98 PMF1
TYMS PRKAR2A SIN3A RBPJ CD81 TSLIG3A GLRX SLC7A5 MAP3K4 CPSF4 YARS1 TAB2 MTAP ESPL1 NEK2 GPD2 MAGT1 THADA BORA IPO11 NCAPD3 PLCB3 ARHGAP21 GART MED14
BOLA1 SLC38A6 UHRF1 PGM1 BAG2 TUBA1C AURKB LRP8 BNIP3 SFI1 CHTF8 IREB2 KIF15 TRMT2A TUG1 NUP107 SH3BP1 ERCC6L HIGD1A NFAT5 CDK2 DELE1 SFT2D2 EML4 YEATS2
MLEC UBA6 ABHD13 HMMR MCM7 NUDT4 MAN1A2 MTBP ACACA

Decreased expression (920):
ABCA1, ABCA9, ABCC5, ABCG1, ABHD12, ABHD4, ACO1, ACOD1, ACP2, ACRBP, ACSF2, ACSL1, ACTG1, ACTN1, ACTR3, ACVRL1, ADAM17, ADAM8, ADAMTSL5, ADCYAP1R1, ADGRA2, ADGRE5, ADGRL2, ADIPOR1, ADSS1,
AFTPH, AGAP1, AGO2, AGTRAP, AHCY, AIF1, ALAS1, ALCAM, ALDH2, ALOX5AP, AMFR, ANO6, ANTXR2, ANXA2, ANXA3, ANXA4, ANXA5, ANXA6, ANXA7, AP3D1, AP3S1, APBB2, APLP2, APOBEC1, APP,
ARAP1, ARHGAP10, ARHGAP24, ARHGAP25, ARHGAP29, ARHGAP31, ARHGEF3, ARID5A, ARID5B, ARL4C, ARMCX2, ARPC1B, ARPC3, ARPC5, ARRDC3, ARRDC4, ASAH1, ASS1, ATF3, ATF7IP, ATG12, ATG5, ATG7, ATOX1, ATP1A3,
ATP1B1, ATP5F1E, ATP6AP1, ATP6AP2, ATP6V0A1, ATP6V0B, ATP6V0C, ATP6V0D1, ATP6V0E1, ATP6V1A, ATP6V1B2, ATP6V1C1, ATP6V1E1, ATP6V1G1, ATP6V1H, ATRAID, AXL, AZIN1, B4GALT5, BAIAP2, BBC3, BCAP31, BCAS3, BCL2L11, BCL3,
BCL6, BGN, BHLHE40, BHLHE41, BIRC2, BLNK, BLVRB, BOC, BROX, BSCL2, BTBD3, C18orf32, C1QB, C3AR1, C5AR1, CACUL1, CALCOCO1, CAMK2D, CAPG, CAPN1, CAPN2, CAPNS1, CAPZB, CARD19, CAST,
CAV1, CAV2, CAVIN2, CBLB, CCL5, CCN2, CCN4, CCNL1, CD109, CD180, CD274, CD300A, CD300LF, CD302, CD40, CD44, CD47, CD52, CD5L, CD68, CD80, CD83, CD84, CD9, CD93,
CDC42, CDH2, CDK20, CEP350, CERK, CFB, CFH, CFL1, CFLAR, CGNL1, CHD2, CHMP4B, CLCN7, CLEC4D, CLEC4E, CLIC4, CLK1, CLN3, CLPTM1, CMA1, CMPK2, CMTM3, CNDP2, COL15A1, COL24A1,
COL4A1, CORO1B, CORO2A, COTL1, COX7A2L, CPEB4, CPNE2, CPT1A, CRAT, CREBRF, CREG1, CRIP1, CRLF2, CSF1, CSF2RB, CSF3R, CSRNP1, CSTB, CTNNA1, CTSA, CTSB, CTSD, CTSH, CTSK, CTSO,
CTSS, CTSZ, CXADR, CXCL14, CXCL16, CYB5R3, CYBA, CYBB, CYFIP1, CYP1B1, CYP39A1, CYP4V2, CYRIA, CYTH1, CYTH4, DACH1, DAGLB, DAPK1, DAXX, DAZAP2, DBI, DBNL, DCN, DDHD1, DDRGK1,
DEGS1, DENND1A, DENND2A, DENND4C, DENND5A, DHRS1, DHRS3, DHX58, DIAPH1, DIO2, DMD, DNASE1L1, DNMT3A, DOCK10, DOCK2, DOP1B, DPEP2, DPP7, DRAM2, DSE, DSEL, DSTN, DTNBP1, DUSP1, DUSP13A,
DYNLT3, ECHS1, ECM1, EDEM2, EDF1, EDNRB, EGR1, EGR2, EIF3H, ELOVL1, EMP1, EMP3, ENPP2, EPHX1, EPSTI1, ERGIC1, ERGIC3, ERO1B, ESD, ESYT1, EVL, EXOC4, FABP4, FABP7, FAM110C,
FAM171A1, FAM20C, FAM234A, FAS, FBLIM1, FBN1, FCER1G, FCRL6, FGD6, FGFR1, FKBP9, FLCN, FLNA, FLOT2, FLRT2, FLVCR1, FMOD, FNIP1, FNIP2, FOS, FOXN3, FOXO3, FRMD4A, FSCN1, FUCA1,
FUCA2, FURIN, FUT8, FYB1, GAB2, GABARAP, GABARAPL1, GADD45G, GALC, GALNS, GALNT2, GALNT6, GAPDH, GAS2L3, GAS6, GATA6, GBA1, GDE1, GGH, GJB5, GLA, GLB1, GLIPR1, GLMP, GLTP,
GLUL, GM2A, GNA13, GNAI2, GNAS, GNG12, GNG5, GNGT2, GNS, GPM6A, GPNMB, GPR108, GPR132, GPR137B, GPR39, GPRC5B, GPX1, GPX4, GRB2, GRINA, GRN, GSAP, GSN, GSTK1, GSTO1,
GTF2A1, GUSB, GYG1, H1-2, H3-3A, HACD4, HAND2, HAVCR2, HBP1, HCK, HERC6, HEXA, HEXB, HGSNAT, HILPDA, HIVEP1, HIVEP2, HK3, HLA-DQA1, HMGA1, HMOX1, HOMER3, HS1BP3, HSBP1, HSD17B11,
HSD17B4, HTATIP2, HTR2A, HVCN1, ICAM1, ID2, IER5, IFI30, IFIH1, IFNAR2, IFNB1, IFNGR1, IFNGR2, IFRD1, IGF1, IGF2BP1, IGF2R, IGSF9, IL10RA, IL10RB, IL1RN, IL20RB, IL27RA, IL2RG, IL4R,
IL6ST, INPP5F, IQGAP1, IQGAP2, IRAK2, IRAK3, IRF1, IRF2, IRF2BP2, IRF7, IRF8, ISG15, IST1, ITFG1, ITGA3, ITGA5, ITGA6, ITGA9, ITGAL, ITGAM, ITGAV, ITGB1, ITGB5, ITGB7, ITM2B,
ITM2C, ITPKB, ITPRID2, IVD, JAK1, JAK2, JMJD1C, JUN, JUNB, KANSL1, KCTD15, KDM6B, KHDRBS3, KIAA0930, KIF13B, KIF1C, KIRREL1, KLF3, LAMP2, LAPTM4A, LAPTM4B, LAPTM5, LARGE1, LASP1, LAT2,
LATS2, LCP1, LCP2, LDHB, LDLR, LEPROT, LGALS1, LGALS3BP, LGALS8, LGALS9, LHFPL2, LITAF, LMBRD1, LOXL1, LPIN1, LRP12, LRPAP1, LRRC27, LRRC8C, LRRC8D, LRRFIP2, LYPLAL1, LYST, MAFB, MALT1,
MAMLD1, MAN2A1, MAN2B1, MAOA, MAP1LC3A, MAP1LC3B, MAP2, MAP3K8, MAP4K3, MAPK3, MARCKS, MBTD1, MCOLN1, MDFIC, MEF2A, MEFV, MEGF10, METRNL, MGAT5, MGLL, MGP, MGRN1, MGST1, MIEN1, MINDY1,
MIP, MITF, MMP19, MMP8, MMP9, MOCOS, MPC1, MPP1, MRC1, MRTFB, MSN, MSR1, MSRB1, MTPN, MTSS1, MVP, MX1, MYBPC3, MYL6, MYL9, MYO1E, MYO1F, MYO1G, MYO5A, NAGA,
NAGK, NAGLU, NAPA, NAPSA, NAT9, NCEH1, NCF2, NCKAP1L, NCOA4, NCSTN, NDUFA3, NEDD4L, NEURL1, NEURL3, NFE2L2, NFKB1, NFKB2, NFKBIA, NFKBIE, NFKBIZ, NHERF1, NIBAN2, NINJ1, NPC1, NPTN,
NPY, NRP1, NRROS, NSD1, NUAK2, NUB1, NUCB1, ORM1, OS9, OSBPL8, OSBPL9, OSTF1, OXCT1, P2RX4, P2RX7, P2RY14, PACC1, PARP14, PCNX1, PCTP, PCYT1A, PDE4B, PDLIM4, PEA15, PEDS1,
PELI1, PENK, PGAP1, PHLPP1, PHOSPHO1, PIAS1, PIGS, PIK3AP1, PIK3CB, PIK3R5, PIM1, PINK1, PIR, PKDCC, PLA2G15, PLAAT3, PLAU, PLAUR, PLBD2, PLCL2, PLEK, PLEKHB2, PLEKHM2, PLEKHO1, PLEKHO2,
PLPP3, PLTP, PLXNA1, PLXNC1, PNP, PNPLA2, PNPLA7, POLD4, POLR2G, PON2, POR, POU3F1, POU6F1, PPARG, PPFIBP2, PPIB, PPM1H, PPP1R10, PPP1R15A, PPP2R1A, PPP2R5A, PPP3CA, PPP4R2, PRCP, PRDM1,
PRDX5, PRKCB, PRKCD, PRKX, PRR13, PSAP, PSMB10, PSMB6, PSMB8, PSMD8, PSME2, PTAFR, PTGIS, PTGS2, PTK2B, PTP4A1, PTPMT1, PTPRC, PTPRE, PTPRJ, PTPRK, PTPRM, PTTG1IP, QDPR, QPCT,
RAB3GAP2, RAB5C, RAB7A, RAB7B, RAB8B, RAI14, RALGDS, RAP1B, RAPH1, RASA3, RASA4, RASGEF1B, RASSF3, RBBP6, RCAN2, REEP3, REEP5, REL, RELB, RELL1, RENBP, RESF1, RGL1, RGS10, RHEB,
RHOA, RHOC, RIGI, RILPL2, RIOK3, RIPK2, RNASEK, RNF130, RNF149, RNF217, RNH1, RPL26, RPL3, RPL30, RPL35A, RPLP0, RPS18, RPS27A, RPS6KA2, RRAGC, RRAS, RSU1, RTF2, RTN3, S100A1,
S100A11, SAMD4A, SAMD9L, SAMHD1, SARAF, SARDH, SASH1, SCARB2, SCPEP1, SDC1, SDC3, SDC4, SDF4, SELENOF, SELPLG, SEMA4D, SERF2, SERINC1, SERPINB2, SERPINE1, SESN2, SESTD1, SEZ6L, SFRP1, SGMS1,
SGPL1, SH2B2, SH3BGRL3, SH3GLB1, SH3KBP1, SH3PXD2B, SH3TC1, SHISA5, SIDT2, SIGLEC1, SIK1, SIRT2, SKAP2, SKIL, SLC11A1, SLC11A2, SLC15A3, SLC16A10, SLC18A1, SLC23A2, SLC25A25, SLC29A3, SLC30A1, SLC35F6, SLC37A2,
SLC38A12, SLC39A11, SLC3A2, SLC41A2, SLC44A2, SLC48A1, SLC66A3, SLC6A8, SLC7A8, SLC8A1, SLC9D1, SLIT2, SLIT3, SLPI, SLTM, SMAD1, SMIM14, SNX1, SNX5, SNX8, SOAT1, SOD2, SORD, SORT1, SOWAHC,
SPAG9, SPARC, SPG21, SPHK2, SPP1, SPPL2A, SPTBN1, SPTLC2, SPTY2D1, SQSTM1, SRP14, SRXN1, SSH1, SSU72, ST3GAL1, STAM2, STAT1, STAT2, STMN2, STX11, STX3, STX7, SUMF1, SUN2, SYAP1,
SYDE1, SYDE2, SYK, SYNGR1, SYNJ1, SYNM, TAF7, TAGAP, TAGLN, TAGLN2, TALDO1, TANC2, TANK, TAP1, TAPBP, TAX1BP1, TBC1D1, TBC1D10A, TBC1D9, TCAF2, TCIRG1, TCN2, TDRD7, TEC, TENM4,
TENT5A, TENT5C, TEX15, TGFBR1, TGIF1, THEMIS2, TIMP2, TJP1, TLE4, TLE5, TLK1, TM4SF19, TM9SF4, TMA7, TMBIM1, TMBIM4, TMBIM6, TMED10, TMED3, TMEM106A, TMEM120A, TMEM140, TMEM192, TMEM256, TMEM50A,
TMEM59, TMEM9B, TMSB10, TNF, TNFAIP2, TNFAIP3, TNFRSF1B, TOR1AIP1, TOR3A, TPD52, TPM3, TPP1, TRAF1, TRAF5, TRAFD1, TREM2, TRH, TRIB2, TRIM29, TRIP12, TRPM4, TRPS1, TSC22D3, TSPAN17, TSPAN6,
TSPAN9, TTYH2, TXNIP, TYROBP, UBE2L6, UBL3, UCHL1, UCN, UCP2, UGCG, UGP2, UNC93B1, USP25, UTRN, VAV3, VCL, VILL, VIPAS39, VMP1, VPS13D, VPS35L, VPS41, VSIR, WBP2, WDR7,
WDR91, WFS1, WSB2, WTIP, WWC2, XDH, YIPF1, ZC3H11A, ZC3H12A, ZEB2, ZFAND2A, ZFAND5, ZFP36, ZFP36L2, ZNF35, ZNF532, ZNF608, ZNFX1, ZSWIM4, ZSWIM6
